# Genes Down-Regulated In Frontal Cortex Of Alzheimer Disease Patients PMID17052803

Organism: Mus musculus
Source: Enrichr library HDSigDB Mouse 2021
Set type: gene signatures collected for Huntington's disease research
Resource: https://www.hdinhd.org/

Genes (30):
Cap2 Nell1 Rasgrf1 Fgf7 Cntn1 Map1b Acan Atp2b2 Aak1 Calm1 Cckbr Scn2a Pde6h Nefl Tac1 Tusc3 Pcsk1 Aldh1a7 Septin6 Cdc42 Per2 Gria3 Vamp1 Vgf Pak1
Pcp4 Crym Rgs4 Fgf12 Map2

Study: PMID:17052803
